Organism: Homo sapiens
Source: Harmonizome dataset CM4AI KOLF21J CRISPRi Gene Perturbation Atlas
Set type: gene perturbation
Association: gene-gene perturbation associations by differential expression of gene A following perturbation of gene B
Measurement: gene expression by RNA-seq

Increased expression (242):
CFHR4, BTC, TEX13B, PCDHB7, SLC35G5, KRT20, TOMM20L, TBX18, DRICH1, CXorf65, MUC5B, TMEM176B, NANOS2, PPBP, GJA5, SIX3, SIX1, SIX6, SLFN11, COL20A1, PDE6C, EGFLAM, VCX2, SERPINA10, PAX3,
PAX5, MEIKIN, CCDC38, COPZ2, HEPHL1, HLA-DRB5, SLC37A2, CPLX4, CRYAA, CYP4A22, KIAA1755, LRRC10B, TNFRSF9, TPSD1, OLIG3, LRG1, ASB12, GYPB, ADAD1, CA1, ARSF, TRIM74, SLC39A5, TRPV5, KRTAP5-2,
SRL, CIMIP4, STING1, SELE, HAO2, OPRM1, MYH6, OR9H1, ABCC11, IGSF23, MYPN, ZNF441, VSIR, CCN5, DIPK2B, TEX53, RPS21-DT, C1orf232, SMIM35, MINDY4B, LHFPL7, CPHXL, CFAP206, GARIN1A, DUSP29,
CNGA3, SMCP, BBS12, TACSTD2, GOLGA7B, CXCL16, C10orf62, GAS7, CD48, NKX2-5, MEP1A, WEE2, SLC9A3, INSRR, NPFF, ACE2, NPIPB8, GDF9, PNPLA1, SETX, PGA3, SAA2, CELA2A, CDKN2A, CCR9,
NKRF, MBOAT4, FAM209B, CRYBB3, CLRN2, CXCR6, GOLGA6B, TDRD10, CCDC27, PCDHGA4, LYL1, PRSS2, ARR3, KCNS1, PCDHGB1, TFAP2D, KRT3, LRRC46, IGFBP7, GP5, HSD17B13, SERPINB11, KLHL1, PPP1R14C, SLC22A24,
P2RX1, TMPPE, MOBP, EFCC1, TSPAN19, LMAN1L, CITED1, WNT10B, LMX1B, LMX1A, UBXN10, OR14J1, VAV1, LRRK2, FSHR, CTXN3, ARHGEF37, IL9R, SLC17A8, ACSBG2, SIGLEC15, CRHBP, PHOX2A, CSF3R, AREG,
ANGPTL5, CROCC2, ZC3H11B, MS4A12, FUT3, OR51I2, ANXA8, CHAD, SDSL, TGM5, PTPN7, ANKRD2, CD3D, WFDC13, FOSB, POU3F3, BTBD16, ZNF679, SCIN, PRSS55, RUFY4, SOST, EBI3, SMC1B, CNNM1,
RARS2, G0S2, GYPE, EXD1, ZFAND6, ATP2A2, CRY1, UBE2E3, NCDN, RNASET2, ZNF706, SEPTIN1, SYTL5, BMP2K, RAD51AP2, SOX21, ZNF304, RNF167, ZFP30, CPNE5, ZNF595, KLF2, GABRA4, MGAT4B, TMEM184A,
MAZ, PRPF38A, MYOCOS, NPIPB15, KBTBD8, FAM229B, WAPL, ATP4A, SRP54, BUB1B, POLR3H, NBPF19, GSDMB, SAPCD1, SH3BP2, ZFP3, SKP2, ZNF853, SMUG1, ACSS2, DKK3, GOT1, HSPA1L, POLR2A, FGF4,
ZNF280B, MDC1, C11orf86, SORBS2, TRIM41, TLCD4, PLA2G15, MID1IP1, SKP1, IL12RB2, ZC3H10, CHMP6, ZNF529, LSM12, GNG4, SLC66A2, ZNF736

Decreased expression (98):
MAP3K4-AS1, APLN, NME5, HCRTR2, BIRC3, WDR5B, PSCA, NUDT18, SPON2, CHTF8, ERN2, GPRASP1, KCNK13, MRPL53, RASSF10, LOC124902436, RNF227, GOLGA6L7, FMO5, S100B, CCR6, CYP2F1, ZNF436, ZZZ3, COL7A1,
CX3CL1, KCNB1, GPATCH11, RSPH9, LAIR1, ACOX2, KCNA1, TMEM31, ERICH6B, C11orf96, ETNPPL, KLF4, GP1BA, CD52, HCLS1, CLEC4G, GOLGA8R, UQCC2, ANGEL1, ACTA2, BMS1, SLC60A1, FASTKD4, KCNG1, OXR1,
ATP12A, ATP2B2, SCX, TRPC3, LAG3, TNC, SPMIP2, MTMR4, ELP2, AP4B1, NUTM1, TTC16, CRYGS, TFF3, SLITRK3, CPLX1, CFAP90, PDZD7, CNR1, SPATA2L, ICOSLG, JOSD2, MAP3K6, JRKL, FUNDC1,
PCNX1, SULF2, NDUFS2, JADE2, RNF2, RPIA, DENND1B, ALG14, ARPC3, ZNF286A, FGD5, PLCE1, PIGF, JPH4, SLC25A43, PIEZO1, HS3ST1, ACVR1C, C3orf49, NBEAL1, UBQLN1, GYS1, MAST4

Set: NKX2-1
NK2 homeobox 1. This gene encodes a protein initially identified as a thyroid-specific transcription factor. The encoded protein binds to the thyroglobulin promoter and regulates the expression of thyroid-specific genes but has also been shown to regulate the expression of genes involved in morphogenesis. Mutations and deletions in this gene are associated with benign hereditary chorea, choreoathetosis, congenital hypothyroidism, and neonatal respiratory distress, and may be associated with thyroid cancer. Multiple transcript variants encoding different isoforms have been found for this gene. This gene shares the symbol/alias 'TTF1' with another gene, transcription termination factor 1, which plays a role in ribosomal gene transcription. [provided by RefSeq, Feb 2014] (NCBI Entrez Gene Database, 7080)
